Perturbed factor: USF1 (DataSet_02_26)
Species: Homo sapiens
Database: KnockTF
Method: differential expression after knockdown or knockout of a transcription factor or cofactor; direction is not given

Most changed genes, in the source's order (500):
UST ACTN3 RARRES1 KCNE4 TMEM132A KCNA4 LOC388242 ATP6V0A4 DEFB124 SLC5A10 SMYD1 ZNF114 GSTM5 CPLX2 LCN15 SLC17A9 NKD1 NRG1 SULF2 MT3 CGB7 PRKCH EXD1 SPEF1 AQP9
HS3ST5 SLC25A47 ELAVL3 FAM135B PAK5 IBSP CACHD1 ESPNP CELSR1 ABHD12B GALNT9 TMEM108 A2ML1 ALDH1A3 MDFI FMOD ATCAY CD163 ASPG SGMS2 OGN PPP1R1C SFTPB LGI1 CTRB2
EPHA4 MMEL1 IHO1 EPS8 C1QTNF7 WNT6 USHBP1 KLHL33 LOC340357 DSP LCNL1 RAB17 ZNF385D CAGE1 CNTN2 OR4N3P KRTAP5-3 TECTA ASB15 A2M ZNF648 SHROOM3 PPARGC1A ITIH1 PTH1R
CAMK2B LILRB3 CHST8 CIMIP5 INHBB MAP6 CPLX4 FAM99A LMAN1L PLPPR5 CD180 ARHGAP20 PLPP3 NIPAL4 OVOL1 KRTAP5-8 CP GNGT1 NOVA1 PDGFRB COL16A1 DNAH7 F13A1 SULF1 SCN3A
PTPRD PYHIN1 LINC03042 CABYR DENND2D ENPP7 IGFL4 EVPL CACNG4 RNF112 LDHAL6A PCDHGC5 ABCB11 TMEM176A KNDC1 TEKT3 GJB5 ANG LTF DNAI3 HTR2B NID2 LIN7A H3C7 SLC22A6
TSPAN8 CHL1 OR7G1 AQP7 SLC7A10 CTNNA2 C2orf72 MACROH2A2 ACTC1 TPRX1 PLD5 LCK SNTG1 FAM167B AGXT HEG1 FIBCD1 MSC PLEKHN1 GHRHR TLE1 GPR4 TLR5 SLC12A8 TEKT2
FMO6P ARG1 CLIC6 AKNAD1 PRDM9 FNDC1 SHISA2 OLFML1 SLC28A1 H3C1 DUOXA1 C1orf87 ANKS1B KRT39 IGFBP3 CTLA4 KRT7 APOL5 ACSM5 SLC6A7 FAM180A LIMS2 ENTREP2 PRR5L SPOCK1
SH3RF1 SERPINF2 OR2AK2 PRTN3 PSG5 TM6SF2 NRXN3 TIMP4 CDH18 EDA2R ANKRD44 AHR IFI44L UGT1A8 EPHA5 ALCAM AQP4 SPNS3 PCDHAC2 ERG BCL11A SIT1 DPYSL4 C9orf43 RPL31P11
YBX2 ADAMTS2 S1PR4 PHKG1 FGF21 PRODH GGT6 FRMD3 FAS ST3GAL6 NOL4 OTOF SLC34A1 VAV3 IRF4 FABP2 ARHGAP36 RXFP4 CD300E SEPTIN10 COL4A1 PLA2G4E OR8G1 DLGAP2 LOC401134
NLRP7 BARX1 BANK1 CHST6 PSG9 TULP2 IL17F RNF126P1 GPR179 MYL11 C4BPA SYT6 SPINK1 BNC2 SFTPA2 XAGE5 TAGAP CYP1B1 CCL25 ZBTB16 RAPGEF4 KCNJ5-AS1 CD300LF SORBS2 TGM5
SH2D4A GPR18 MYOCD CDH22 CD96 ABI3BP XDH RBMXL2 KIRREL1 ST6GALNAC3 DPYD HLA-DOA RTL1 LINC02389 SALL3 SPMAP1 TBC1D30 WWC1 GPR141 CSH1 ACTG2 ARSI FA2H MS4A2 CCDC27
KLK11 COL25A1 ZBTB20 ADAP1 PLA2G10 AKR1D1 GRIA3 DPEP3 CCR1 FAT3 LSAMP NLRP9 KRT42P CALML6 PLA2G2F NCF1C ASB18 LIAT1 FAM180B TSTD1 KLHL31 NPY1R BTNL8 EDN2 MCHR1
DTX1 ZNF727 LTA SLC23A1 FPGT-TNNI3K SLC22A16 TTC22 CALCRL DAZL IL21R SLC17A2 PDE10A MYO5C GFPT2 TTC9 VTCN1 RAX PARVG SECTM1 GSDMC TFF3 NAV2 SOST KCNA3 LOC645434
LOC283856 LINC02145 PSD3 RFPL2 ZSCAN10 RSPH10B2 OR52B2 CYS1 GBP3 GPR143 DMGDH FAM50B KRT78 LOC285593 ANKK1 ACMSD WNT2 KRT32 RHOJ NR0B2 CFAP300 CAMK2D LRGUK TGFA SPZ1
SLC26A9 CD248 FAM187B C14orf180 LCTL KRT77 RYR2 KRTAP1-3 ATP2C2 ARHGEF15 CSMD2 KCNC1 ACTA1 NTM TSPAN6 COMP ARHGAP40 CHRNA1 MIAT CACNB2 KLRG2 KIF2B FAM66B CNGB1 MMP11
CALCR KCNQ1 GLI2 MPP4 MYO3A HOXA3 DAO NID1 MATN4 GDF5 HSPA2 OR1E2 MYCN MMRN1 BOC HAPLN1 ASB10 SLC39A12 TEX12 SRSF12 GBP4 DPP10 SCN4B UMODL1 IGSF22
OR2T2 LAMA2 C6orf15 FAM153CP INSYN2B LOC283332 GOLGA6L6 SSTR3 MOBP TSPAN12 PTX4 AFP CDKL1 DAND5 TNNC2 RDH12 ZNF527 TWIST1 CHRM1 MRGPRD MYBPC2 CPN2 OR4F6 CLVS1 CTTNBP2
COL20A1 KCNV1 PTGDR PVRIG CHRFAM7A CEACAM21 COL8A2 SERPINB5 JCHAIN GALNT3 MUC5B SGCE GABRB2 CYP4A22 TGFBR2 P2RY14 OR51B6 ATP8B5P THBS2 MEG3 TAS2R39 RPGRIP1 UACA MRGPRF CIMIP2A
PPIAL4C GLT8D2 SCUBE2 TBX21 FGF1 B3GALNT1 CTSE PCDHA5 LOC340113 NHSL1 MAGEA10 PROM2 JCAD CTHRC1 IQCF5 PHEX CACNA1E FCRL2 LY6D CYP4F8 TMEM59L SYNPO CTSW DNAH11 LY75
COL11A1 CDH7 TLL2 OLFM4 SFRP1 PKD2L1 LRRC31 ALDH8A1 SOX9 RFPL1 DRC11 ANGPTL3 CPB1 DZIP1L PIGR ABCA1 C7orf33 FBXW10 ABRA PDE4B ZBTB7C BTBD6 PCDH18 OR2T3 STYXL2
